Set: GSE131649 2 V 9 HEMIN HUMAN
Species: Homo sapiens
Database: Enrichr library RummaGEO DrugPerturbations 2025
Study: GSE131649
Set type: genes differentially expressed after treatment with a drug or compound
Resource: https://rummageo.com/

Up-regulated or higher (789):
ABCA6, ABCA8, ABCB1, ABCC2, ABCD1, ABHD2, ABHD4, ACBD3, ACD, ACSF2, ACSL5, ACVRL1, ADAM17, ADAMTS17, ADCY10, ADGRD1, ADGRF4, ADNP, AFTPH, AHCYL1, AHI1, AHNAK, AHR, AIF1, AIM2,
AKAP10, AKR1B10, AKR1C1, AKR1C2, AKR1C3, AKT1S1, ALKBH6, ALOX5AP, AMBP, AMPD2, AMPD3, ANK3, ANKRD28, ANKRD33, ANKRD34A, ANKRD40, ANKRD49, ANXA9, AOC2, AP1G1, AP1M2, AP5M1, APBA3, APOBR, APPBP2,
AQP6, ARAP3, ARCN1, ARFGAP1, ARFGEF2, ARHGAP21, ARHGAP26, ARHGAP9, ARHGEF40, ARID5B, ARMC5, ARRDC3, ASPH, ATG14, ATM, ATP6V0A1, ATP6V0A2, B3GNT8, B3GNT9, B4GALNT1, BBOF1, BCHE, BCL11B, BEST1, BFSP1,
BHLHE40, BIN1, BIN2, BMF, BMP2K, BNC2, BRD8, BROX, BRPF3, BTN2A2, BTN3A1, BTN3A2, C1D, C1orf116, C1S, C3AR1, C6orf89, CAB39L, CACNA2D4, CADPS2, CALB1, CAMSAP2, CAPN2, CAPN7, CARD6,
CARD8, CASC3, CASS4, CASTOR2, CATSPERT, CBX5, CCDC186, CCDC82, CCDC88A, CCDC88B, CCDC97, CCL2, CCT8L2, CD22, CD3D, CD52, CD53, CD82, CD84, CDC27, CDCP1, CDR2L, CENPO, CEP19, CEP350,
CEPT1, CES1, CFAP276, CFAP58, CHD3, CHPF2, CIMAP1A, CLCF1, CLDND2, CLEC1B, CLIP1, CLOCK, CLPX, CLSTN1, CLU, CMTM1, CNIH3, CNNM4, CNTNAP4, COBLL1, COL3A1, COL5A1, COL9A3, COLEC12, COPB2,
CPO, CPPED1, CRB2, CREB3L1, CREB3L3, CREB5, CREM, CRISP3, CRTC2, CTNS, CTSA, CTSD, CTSL, CUEDC1, CUL4B, CUL7, CXCL10, CXCL2, CXCL8, CYB5D1, CYP26C1, CYP27B1, CYP27C1, CYP3A5, CYRIA,
DAGLB, DCAF10, DCAF5, DCHS1, DCUN1D3, DDR1, DDX18, DDX60L, DENND4C, DGKG, DGKI, DHDDS, DHRS9, DHX16, DIDO1, DNAI2, DNAJB2, DNAJB4, DNAJC25, DOCK11, DOK7, DQX1, DSC3, DUSP10, DUSP15,
DXO, ECM1, ECSCR, EDEM3, EFHB, EGF, EIF2AK3, ELL2, ELMOD3, EMC3, ENO3, ENPP3, EPHB6, EVI2A, EVI2B, EXOC7, EXOC8, F2RL2, FAF2, FAM114A1, FAM13B, FAM168B, FAM177B, FAM8A1, FASTK,
FBLL1, FBXL18, FBXL7, FBXO30, FBXO36, FBXO38, FBXW2, FGD6, FGF23, FGR, FILIP1L, FIZ1, FKBP14, FKBP6, FNIP1, FOSL1, FOSL2, FRS2, FTH1, FTL, FYB1, FYRD1, G0S2, GABARAPL1, GAS2L1,
GBP2, GCLC, GCLM, GCN1, GCNT2, GDI1, GGCX, GIT2, GLG1, GLI3, GLIPR1, GLRX, GOLGA3, GOLGA8B, GOLGA8Q, GOLGB1, GOLT1B, GOSR1, GOSR2, GP6, GPANK1, GPAT3, GPATCH3, GPC1, GPN2,
GPNMB, GPR107, GPR137, GPR162, GPR34, GPR55, GPX7, GREB1, GSN, GTF3C1, HBE1, HBP1, HBZ, HDAC4, HEATR5A, HFE, HGS, HIF1AN, HMCN1, HMGXB3, HMOX1, HNMT, HOXB1, HOXB2, HOXB4,
HPGD, HPS5, HSFX1, HSPB8, HTRA3, ID2, IDS, IER3, IFI16, IFI27, IFT122, IGFN1, IGSF1, IL18RAP, IL31, IL6ST, IL9R, INSIG2, IPO13, IRAG1, IRGQ, ITCH, ITGAX, ITLN1, ITPRID2,
JADE2, JMJD6, JPH3, KAZALD1, KCNAB2, KCNJ18, KCNQ1, KDM2A, KDM5A, KDM5C, KDR, KIAA0319, KIAA0513, KLC4, KLHL21, KLHL22, KLHL4, KPNA6, KRCC1, KRT10, KRT15, KRT4, KYNU, LAMB3, LAMC1,
LASP1, LDLR, LEMD2, LFNG, LIN37, LIPH, LKAAEAR1, LNX1, LPAR5, LPIN2, LPXN, LRP12, LRRC37B, LRRC4B, LRRC8A, LSMEM2, LTB, LURAP1L, LUZP1, LYSMD3, LYVE1, MADD, MAG, MAGIX, MAJIN,
MAOA, MAP3K10, MAP3K11, MAP3K2, MAPK13, MARF1, MAST2, MBD1, MBOAT7, MCM3AP, MCM5, MCOLN1, MED13, MED23, MED25, MEIS3, METAP1, METTL4, MGAM2, MGARP, MIA3, MIER1, MILR1, MINAR1, MINDY1,
MKLN1, MLLT11, MLPH, MMRN2, MPZ, MS4A2, MSL1, MTMR3, MTMR7, MUC20, MVP, MXD1, MYEOV, MYG1, MYL11, MYLK4, MYNN, MYO7A, MYOM1, MYT1, NBPF10, NBPF4, NBPF6, NBR1, NCF2,
NCKAP1, NDEL1, NDRG2, NDST4, NES, NFKBIA, NFX1, NINJ2, NKG7, NKIRAS1, NLRC4, NLRP1, NMNAT1, NOL6, NOTCH2NLB, NPC1, NPLOC4, NQO1, NR0B1, NR1H3, NRBP1, NRDC, NRIP1, NUMBL, NUP153,
NUP62, NXPE3, NYAP1, OR2T6, OR8G5, ORMDL1, OSBPL2, OSGIN1, OSR1, OTULIN, PAEP, PANX3, PAPSS2, PBX1, PBX2, PCDHB16, PCYT1A, PCYT1B, PDE9A, PDLIM5, PDXDC1, PEAR1, PFKFB2, PGM3, PHACTR1,
PHF1, PHF20L1, PHF21A, PHLDA1, PHTF1, PI16, PIAS3, PIEZO2, PKM, PLB1, PLCL1, PLEK, PLEKHM1, PLEKHO1, PLPP3, PMM2, POFUT2, POMT2, PPARA, PPARD, PPHLN1, PPP1R10, PPP1R14D, PPP1R18, PPP1R27,
PPP2R2D, PPP2R5B, PPP4R3A, PPY, PRDM10, PRDM4, PRICKLE1, PROC, PROZ, PRR14L, PRR19, PRR9, PRRG3, PSG11, PSG4, PSG8, PSMD11, PSME4, PTGER4, PTGIR, PTOV1, PTPN6, PTPRN, PXDN, RAB18,
RAB22A, RAB39A, RAB5A, RAB7B, RAB8B, RABGAP1L, RANBP6, RANBP9, RAPGEF3, RAPGEF4, RASA3, RAX, RB1CC1, RBM15, RBSN, RC3H2, RCN3, REEP1, RELA, RFFL, RGS9BP, RHOB, RIMOC1, RIPK1, RLF,
RNASEL, RNF103, RNF145, RNF213, RNF24, RNF38, RO60, RPGRIP1, RPS6KC1, RSPO1, RUBCN, RUNDC1, S100A10, S100A4, S1PR1, SAMD8, SAMTOR, SART1, SAT2, SCRN1, SDCBP, SEC23A, SEC23IP, SEC24A, SEC24C,
SEC24D, SEC31A, SECISBP2L, SEMA3A, SENP5, SERINC1, SERPINE1, SF3B1, SF3B4, SGK1, SH2D3C, SH3BGRL3, SH3GLB1, SHC1, SHISA4, SHOX2, SIGLEC10, SIGLEC8, SIGLEC9, SKIC2, SLC10A7, SLC13A3, SLC16A2, SLC16A3, SLC17A3,
SLC17A5, SLC20A1, SLC24A4, SLC25A44, SLC25A53, SLC2A12, SLC30A7, SLC35A2, SLC35B3, SLC36A4, SLC38A1, SLC38A12, SLC39A7, SLC3A2, SLC40A1, SLC41A2, SLC45A3, SLC48A1, SLC6A12, SLC7A11, SLC7A13, SLC7A6OS, SLC7A7, SLCO1B1, SLCO2B1,
SMAD3, SMCR8, SMIM14, SNCG, SNPH, SNX19, SNX21, SNX29, SNX31, SOCS4, SOCS5, SORBS1, SORCS1, SOX6, SPATS2, SPEF2, SPI1, SPMIP1, SPMIP3, SPTAN1, SPTY2D1, SQSTM1, SRC, SRD5A2, SSH1,
SSH2, ST8SIA2, STAC3, STAM, STAT2, STK38, STMN4, STXBP3, STXBP5, SUCO, SUMO4, SV2A, SYNJ2, SYNRG, SYT12, TAF13, TANC1, TANC2, TANK, TAOK3, TAPBP, TBC1D10B, TBC1D10C, TBC1D15, TBC1D17,
TBK1, TBXAS1, TCEAL7, TCEAL9, TCIRG1, TCN1, TDP2, TENT5B, TERB2, TFE3, TFPI, TIAM2, TLK1, TLK2, TLR1, TLR6, TM4SF19, TMED7-TICAM2, TMEM156, TMEM158, TMEM214, TMEM245, TMEM263, TMEM39A, TMF1,
TMTC3, TMUB2, TNF, TNFAIP2, TNFRSF9, TNS2, TNXB, TOR1AIP2, TP53BP1, TP53INP1, TP53TG3F, TPRX2, TRAFD1, TRAM2, TRIM38, TRIM39, TRIM41, TRIM55, TRIP11, TRIP4, TRPS1, TSPAN1, TTC3, TULP2, TULP3,
TUT7, TWF1, TXK, UBE2H, UBN1, UBR1, UBXN4, UGT1A7, UNKL, UPK2, UPP1, USP11, USP12, USP17L2, USP32, USP47, VEZF1, VPS53, VPS9D1, VSIG10L, VWA5A, VWA7, WASHC2A, WASHC2C, WDR20,
WDR24, WDR26, WFDC8, YIPF6, YOD1, YPEL3, YY1AP1, ZBED8L, ZBTB38, ZBTB41, ZBTB47, ZC3H11A, ZER1, ZFP37, ZFX, ZFYVE1, ZFYVE26, ZKSCAN3, ZKSCAN4, ZMPSTE24, ZNF165, ZNF280A, ZNF292, ZNF366, ZNF384,
ZNF398, ZNF432, ZNF469, ZNF652, ZNF705D, ZNF746, ZNF800, ZNF81, ZSCAN20, ZSCAN22, ZSCAN26, ZSWIM7, ZSWIM8, ZZEF1

Down-regulated or lower (1155):
AARS1, ABCB10, ABCC10, ABCF2-H2BK1, ABHD14B, ACAA2, ACAD10, ACAD11, ACAD9, ACBD6, ACD, ACLY, ACOT7, ACSF3, ACSL1, ACSM1, ACTN1, ACTN4, ACTR5, ADA, ADCY8, ADD2, ADD3, ADGRA2, ADGRB2,
ADM2, ADRA2C, ADSS1, AEBP1, AGPS, AHCYL2, AHSP, AIF1L, AK3, AKAP1, AKNA, ALDH1A2, ALDH1B1, ALDH2, ALDH5A1, ALDH6A1, ALG6, AMOTL1, ANAPC1, ANO7, ANP32B, ANPEP, ANTXR1, ANXA3, AP2A2,
AP3M2, AP3S1, APEH, APH1B, APOBEC3A_B, APOBEC3C, AQP10, AREG, ARFRP1, ARHGAP11A, ARHGAP19, ARHGAP22, ARHGAP39, ARHGAP4, ARHGAP8, ARHGDIA, ARHGEF2, ASAP3, ASMTL, ASPNAT, ATAD2, ATF5, ATF7IP2, ATIC, ATL3,
ATP13A2, ATP1B2, ATP2A2, ATP2A3, ATP5F1D, ATPSCKMT, AURKB, B3GNT2, B4GALNT4, BAIAP2L1, BASP1, BBC3, BCAM, BCAS3, BCKDHB, BCL7A, BEX2, BLMH, BMX, BOK, BOP1, BRD3, BRD3OS, BTBD2, BTF3L4,
BTG1, BTN1A1, C10orf105, C1orf167, C1orf198, C1orf35, CAB39, CALCA, CALCOCO2, CALR, CAMKK2, CAMSAP3, CAND2, CARD10, CARD11, CARM1, CARMIL2, CBFB, CBX4, CC2D2A, CCDC112, CCDC116, CCDC169-SOHLH2, CCDC85C, CCND1,
CCNE1, CCNF, CCR9, CD320, CD69, CDC37, CDCA7, CDCA7L, CDKN1C, CDPF1, CENPE, CEP164, CEP70, CEP78, CEP83, CERS1, CFAP298, CFAP97, CFI, CHAC1, CHAF1B, CHCHD10, CHCHD7, CHFR, CHMP4C,
CHRNA1, CHRNA5, CHST3, CHURC1-FNTB, CISH, CKAP2, CKAP5, CKB, CLCNKB, CLN6, CLPTM1L, CLSTN1, CLUH, CMAS, CMSS1, CNFN, CNKSR3, CNN3, CNRIP1, COASY, COL15A1, COLGALT2, COMTD1, COPG2, CORO7-PAM16,
COTL1, COX6B2, CPNE7, CPZ, CRELD2, CRYBG2, CRYL1, CSNK1E, CSPG5, CT45A10, CTNNA1, CTPS1, CTPS2, CTSH, CTSV, CTXN1, CUX1, CYB5R5, CYFIP1, CYFIP2, CYP2R1, CYP2S1, CYTH3, DAZAP1, DBN1,
DBNDD1, DCBLD1, DCPH1, DDIT3, DDIT4, DDTL, DDX10, DDX18, DDX5, DDX56, DECR2, DENND6B, DEPDC1, DEPDC4, DERL3, DEUP1, DFFA, DHODH, DHRS11, DHRS2, DHTKD1, DHX33, DHX9, DIPK1B, DIRAS3,
DIS3L2, DKC1, DLG1, DLK1, DLL4, DMBX1, DNA2, DNAJB11, DNAJC12, DNAJC19, DNAJC3, DNAJC5, DNAJC6, DNMT3A, DNPH1, DOCK6, DPH6, DSCC1, DSG2, DTWD2, DUSP9, E2F7, EBPL, ECE1, ECHDC3,
EDA2R, EDF1, EEF1A2, EEF1E1, EEF2K, EEFSEC, EFHD1, EGFL7, EHBP1, EHHADH, EIF1AX, EIF3C, EIF4E3, ELAPOR2, ELOVL5, ELOVL7, EMC1, EMC2, EMID1, EML2, EML3, EPB41L2, EPHX2, EPPK1, EPS8L2,
ERAP1, ERCC2, ERFE, ERICH1, ERICH2, ERO1B, ESRP1, ESYT1, ESYT2, ETS1, ETS2, ETV4, EVC, EXO1, EXOC3L2, EXOC6B, EZH2, F2R, FAAP100, FABP5, FAM161A, FAM171A1, FAM178B, FAM185A, FAM219B,
FAM227B, FAM234B, FANCI, FBL, FBXO25, FBXO31, FDXR, FERMT2, FGFR3, FGFR4, FGFRL1, FICD, FLYWCH2, FN3K, FN3KRP, FOXP1, FRRS1, FTCDNL1, FUBP3, FUT4, FXR1, FXYD5, FYCO1, FZD1, FZD6,
GAA, GAB2, GAD1, GADD45A, GALP, GAREM2, GART, GBX2, GCH1, GCSH, GDF15, GFM1, GGCT, GIPC2, GIPC3, GLB1L2, GLCE, GLIPR2, GLUL, GLYAT, GMDS, GNAO1, GNG10, GNPNAT1, GOLIM4,
GOLT1A, GPD1L, GPHN, GPR160, GPRIN1, GPSM1, GPT2, GRAMD4, GRAP2, GRB10, GRID2, GRIK5, GRIN3B, GSDME, GTF2H3, GTPBP2, GTPBP6, GXYLT2, GYG2, H1-1, H2AC11, H2AC4, H2BC12, H2BC21, H2BC4,
H3C7, H3Y2, H4C15, HADH, HAGHL, HAPLN2, HDAC11, HDAC2, HDHD2, HEATR1, HECW2, HEMK2, HEPACAM2, HERPUD1, HES4, HES5, HEYL, HGH1, HHEX, HID1, HIP1, HIP1R, HLCS, HMGB2, HMGB3,
HMGN1, HMGN5, HNRNPA1, HNRNPA1L3, HNRNPA2B1, HNRNPA3, HNRNPD, HNRNPK, HNRNPU, HOMER1, HOMEZ, HPRT1, HS3ST3B1, HSD11B2, HSD17B8, HSFX2, HSP90B1, HSPA12B, HSPA4L, HSPA5, HSPA9, HSPD1, HTR1F, HYKK, HYOU1,
IARS1, ICA1, ID1, ID3, IDH1, IER2, IFITM1, IFITM2, IFT38, IFT70B, IFT88, IGF2BP2, IGF2BP3, IGSF3, IGSF8, IL10RA, IL20RB, IL2RB, IMMP1L, IMMP2L, IMPDH2, INAFM1, INF2, ING3, INTS11,
INTS9, IPO4, IPO5, IRS1, ISYNA1, ITGAM, ITGB7, ITPRIP, JADE1, JAG2, JMJD7, KANK3, KAZN, KCNH8, KCNIP3, KCNJ11, KCNMB4, KCNQ4, KCTD12, KCTD15, KHDRBS1, KHSRP, KIAA0930, KIF11, KIF21B,
KIF23, KIF7, KIF9, KIFAP3, KISS1R, KIT, KL, KLF13, KLF9, KLHDC7B, KLHL23, KLHL8, KMT5A, KNOP1, KREMEN1, KREMEN2, KRT73, L2HGDH, LAMP3, LANCL1, LAP3, LARGE2, LARS1, LCLAT1, LDHB,
LDHD, LDLRAD3, LEF1, LEPROT, LETM1, LHPP, LHX6, LIAS, LILRA2, LIN9, LINGO1, LLGL2, LMNB1, LOC102724023, LOC102724428, LOC102724560, LONP1, LPL, LRFN3, LRFN4, LRP5, LRPPRC, LSM11, LSM8, LSR,
LYRM7, LZTFL1, LZTS1, MACROD1, MAGED1, MAGI3, MAK16, MANF, MAP1LC3B, MAP2K5, MAP3K4, MAP4K4, MAP7D3, MAPDA, MAPK8, MARCKS, MARCKSL1, MAT2A, MATK, MBTPS2, MCCC2, MCIDAS, MCM10, MCM3, MCM4,
MCUB, MED28, MED30, MEF2A, MEF2B, MEGF6, MESP1, METTL3, MEX3B, MFGE8, MFSD12, MICAL2, MICOS10-NBL1, MIOS, MKNK2, MLF1, MMP11, MMP15, MMP17, MNS1, MNX1, MOCOS, MON1B, MPHOSPH9, MPZL3,
MRAS, MRC2, MRE11, MRM1, MROH5, MRPS30, MRRF, MSANTD3-TMEFF1, MSTO1, MTA1, MTHFD1, MTHFD1L, MTHFD2, MTHFR, MTMR4, MTO1, MVD, MXI1, MYBBP1A, MYC, MYCL, MYH15, MYO16, MYO1D, MYO5B,
N4BP3, NAA40, NAAA, NACAD, NACC2, NADSYN1, NANOS3, NARS1, NASP, NAT10, NATD1, NBAS, NCALD, NCAPD2, NCAPD3, NCBP1, NCK2, NCR3LG1, NCS1, NDUFA10, NDUFV1, NEBL, NEDD4, NEIL2, NEK3,
NEMP1, NEU3, NFE2L2, NIBAN1, NIN, NKIRAS2, NLE1, NLRC5, NMU, NNT, NOB1, NOC2L, NOLC1, NOP14, NOP56, NOP58, NOTUM, NPM1, NPTXR, NR1D2, NRM, NSMCE4A, NSMF, NSUN2, NT5DC1,
NT5M, NUCB1, NUDC, NUDT4, NUDT8, NUP155, NUP210, NUP62CL, NUSAP1, ODF2, OGDHL, OSBPL5, OTUD6B, OXA1L, OXCT1, P3H4, PABPC1, PACS2, PACSIN1, PACSIN2, PACSIN3, PAGE4, PAICS, PALM, PALS2,
PAQR4, PARD3, PAX6, PCBD1, PCBP2, PCBP4, PCDHB11, PCK2, PCLAF, PCNP, PCOLCE, PCSK9, PCYOX1L, PCYT2, PDCD11, PDF, PDGFA, PDIA3, PDIA4, PDILT, PDLIM1, PDSS1, PECR, PEX11G, PEX26,
PEX7, PFAS, PFKL, PFKM, PFKP, PGM2, PHKA2, PHLDB3, PICALM, PIK3CB, PIKFYVE, PINX1, PITPNC1, PITRM1, PIWIL4, PKLR, PKN3, PKP3, PKP4, PLCD1, PLCD3, PLCG2, PLCH1, PLD2, PLEKHB1,
PLEKHG4, PLEKHH1, PLK1, PLOD3, PLPPR3, PLSCR1, PLSCR3, PMP22, PMS1, PNPLA1, PNPLA5, PNPO, PNPT1, POF1B, POLA1, POLD1, POLD2, POLD3, POLR1B, POLR1E, POLR2I, PON2, POP5, POU4F1, PPDPF,
PPFIBP1, PPM1E, PPM1J, PPM1M, PPP1R14C, PPP1R16B, PPP2R3B, PPP3CA, PREPL, PRKAB2, PRKAG2, PRKAR1A, PRKCH, PRKCSH, PRKCZ, PRKX, PRMT6, PRNP, PROSER2, PRPF38B, PRPS2, PRR11, PRR3, PRR7, PRSS16,
PRSS21, PRXL2B, PSAT1, PSIP1, PSMB8, PSMG4, PSRC1, PTBP1, PTGDS, PTGES2, PTK7, PTMA, PTP4A1, PTP4A3, PTPDC1, PTPRB, PTPRH, PTRH1, PUM3, PUS1, PUS7, PWP2, PWWP2A, PYCR2, PYDC1,
QSOX2, QTGAL, R3HDM1, RAB11FIP1, RAB26, RAB27A, RAB3GAP1, RAB40B, RAB4A, RAB6B, RAD51D, RAD9A, RADIL, RADX, RALA, RALGAPA2, RAPGEF6, RASGRP1, RASGRP2, RAVER2, RBCK1, RBFA, RBL1, RBM10, RBM14-RBM4,
RBM47, RBP5, RCAN1, RCBTB1, RCC2, RCOR2, RDM1, REEP2, RGS10, RGS3, RGSL1, RHOT2, RHPN2, RIMS3, RIOX1, RIOX2, RIPOR3, RMI1, RMND5A, RNF103-CHMP3, RNF123, RNF126, RNF214, RNGTT, ROBO2,
ROBO3, ROGDI, RORA, RPAIN, RPE, RPH3AL, RPIA, RPL22, RPL28, RPLP2, RPS12, RPS24, RPS28, RRAS2, RRM2, RRP1B, RRS1, RTL8A, SACK1A, SACK1D, SAMHD1, SARS2, SART3, SAV1, SCG3,
SCLT1, SCLY, SCML2, SCN4A, SCRN2, SDC3, SEC14L3, SEL1L, SELENON, SEMA3F, SEMA4C, SENP7, SEPTIN1, SEPTIN11, SEPTIN8, SERBP1, SERF1B, SERPINB1, SERPINB9, SERPINC1, SESN2, SETD6, SETMAR, SEZ6L2, SF1,
SF3B3, SGTB, SH2B3, SH2D1B, SH2D2A, SH2D3A, SH3BGRL, SH3GL3, SH3GLB2, SH3KBP1, SH3PXD2A, SHF, SHFL, SIAE, SIMC1, SIN3A, SIPA1L2, SIRT5, SLAIN1, SLC12A7, SLC16A1, SLC22A15, SLC22A31, SLC25A21, SLC25A23,
SLC25A24, SLC25A3, SLC25A6, SLC27A6, SLC2A3, SLC2A8, SLC30A3, SLC33A2, SLC35F6, SLC37A4, SLC39A10, SLC39A11, SLC39A14, SLC43A1, SLC43A3, SLC68A1, SLC75A1, SLC7A1, SLC7A3, SLC7A5, SLC9B1, SMARCB1, SMARCC1, SMC3, SMIM10,
SMPDL3B, SNRPA, SNRPD2, SNRPF, SNX5, SOCS2, SORBS3, SOX18, SPAG1, SPAG6, SPOUT1, SPRR2D, SPTB, SRD5A1, SRSF1, SSRP1, ST6GALNAC1, ST8SIA6, STARD4, STARD5, STAT3, STAT5B, STC2, STEAP3, STK10,
STK25, STK38L, STMN3, STRN, STX17, SUCLG2, SUGCT, SULT6B1, SUN1, SUPT3H, SURF2, SVEP1, SYCP2L, SYK, SYNE3, SYNGR3, SYT10, TAC4, TADA2A, TAF15, TAF4B, TAF9B, TANGO6, TARS1, TAS2R60,
TBC1D14, TBC1D20, TBC1D31, TBCD, TBL1X, TBX15, TBXA2R, TCAF1, TCAF2, TCEA1, TCF12, TCF25, TCF7, TCP11L1, TDRKH, TEAD4, TEDC1, TELO2, TERF1, TERT, TES, TESC, TESMIN, TFAM, TFAP4,
TFCP2, TFR2, TGM2, THEMIS2, THG1L, THOC1, THOC5, THOP1, THRB, TIGD2, TIPARP, TIPE1, TJP3, TKFC, TLCD2, TLE2, TLN2, TM6SF1, TM7SF2, TMC6, TMCC2, TMEM108, TMEM120B, TMEM161A, TMEM168,
TMEM185B, TMEM268, TMEM41B, TMEM50B, TMEM52, TMOD1, TMOD3, TMPRSS4, TMSB15B, TMTC4, TNFAIP3, TNFRSF10B, TNFRSF8, TNS4, TOM1L1, TOMM20, TOP1MT, TOP2A, TPM1, TPP2, TPX2, TRA2B, TRIM14, TRIM26, TRIM32,
TRIM45, TRIM7, TRIP10, TRO, TRPV6, TSEN2, TSLIG3B, TSLP, TTC31, TTLL12, TUBB2B, TUBB4A, TUBE1, TXLNG, UBE2E1, UBQLN4, UCP2, UFSP2, UGGT2, ULBP1, UNC13B, UNC5B, UNC93B1, UPF3B, USH1G,
USP13, USP22, USP48, UTP14A, VAV2, VHL, VPS36, VSIG2, VWA8, WARS1, WDR11, WDR3, WDR31, WDR35, WDR36, WDR4, WDR48, WDR54, WDR91, WIPI1, WNT10B, WRAP73, WWC3, WWOX, XPC,
XPO5, YARS1, YBX3, YES1, YPEL1, ZC3H7B, ZDHHC19, ZEB1, ZFAND1, ZFP64, ZFP90, ZFTA, ZMYND11, ZNF138, ZNF207, ZNF239, ZNF260, ZNF367, ZNF395, ZNF503, ZNF512, ZNF648, ZNF681, ZNF691, ZNF706,
ZNF738, ZNF77, ZNF883, ZRANB3, ZWINT
